Organism: Homo sapiens
Source: Enrichr library LINCS L1000 Chem Pert
Set type: genes differentially expressed after treatment with a drug or compound
Resource: https://clue.io/

Up-regulated or higher (83):
- ABHD4 (abhydrolase domain containing 4, N-acyl phospholipase B)
- ACACA (acetyl-CoA carboxylase alpha)
- ACLY (ATP citrate lyase)
- ADCY9 (adenylate cyclase 9)
- AKR1C2 (aldo-keto reductase family 1 member C2)
- ALDH2 (aldehyde dehydrogenase 2 family member)
- ALDOC (aldolase, fructose-bisphosphate C)
- AMACR (alpha-methylacyl-CoA racemase)
- APOC1 (apolipoprotein C1)
- ARMCX1 (armadillo repeat containing X-linked 1)
- ASAH1 (N-acylsphingosine amidohydrolase 1)
- BSG (basigin (Ok blood group))
- BZW2 (basic leucine zipper and W2 domains 2)
- CA12 (carbonic anhydrase 12)
- CCL18 (C-C motif chemokine ligand 18)
- CCNG2 (cyclin G2)
- CLCA2 (chloride channel accessory 2)
- CLIC4 (CLIC family member 4)
- CPNE3 (copine 3)
- CTSA (cathepsin A)
- CYP51A1 (cytochrome P450 family 51 subfamily A member 1)
- EDNRB (endothelin receptor type B)
- FADS1 (fatty acid desaturase 1)
- FADS2 (fatty acid desaturase 2)
- FHL1 (four and a half LIM domains 1)
- FOXO3 (forkhead box O3)
- FUCA1 (alpha-L-fucosidase 1)
- G6PD (glucose-6-phosphate dehydrogenase)
- GLS (glutaminase)
- GM2A (ganglioside GM2 activator)
- GPX3 (glutathione peroxidase 3)
- GPX4 (glutathione peroxidase 4)
- H1-2 (H1.2 linker histone, cluster member)
- H2AC6 (H2A clustered histone 6)
- H2BC12 (H2B clustered histone 12)
- H2BC12L (H2B clustered histone 12 like)
- H2BC5 (H2B clustered histone 5)
- H4C8 (H4 clustered histone 8)
- HBP1 (HMG-box transcription factor 1)
- HMG20B (high mobility group 20B)
- HMGCR (3-hydroxy-3-methylglutaryl-CoA reductase)
- HMGCS1 (3-hydroxy-3-methylglutaryl-CoA synthase 1)
- HNRNPH2 (heterogeneous nuclear ribonucleoprotein H2)
- HSD17B11 (hydroxysteroid 17-beta dehydrogenase 11)
- HSPB8 (heat shock protein family B (small) member 8)
- IDI1 (isopentenyl-diphosphate delta isomerase 1)
- IFI6 (interferon alpha inducible protein 6)
- INSIG1 (insulin induced gene 1)
- KCNJ15 (potassium inwardly rectifying channel subfamily J member 15)
- KLHL24 (kelch like family member 24)
- KRT6A (keratin 6A)
- LAMP2 (lysosome associated membrane protein 2)
- LPCAT1 (lysophosphatidylcholine acyltransferase 1)
- MAN1A1 (mannosidase alpha class 1A member 1)
- MAPKAPK3 (MAPK activated protein kinase 3)
- ME1 (malic enzyme 1)
- MSMO1 (methylsterol monooxygenase 1)
- NEU1 (neuraminidase 1)
- NPC2 (NPC intracellular cholesterol transporter 2)
- NQO1 (NAD(P)H quinone dehydrogenase 1)
- NSDHL (NAD(P) dependent 3-beta-hydroxysteroid dehydrogenase NSDHL)
- PBXIP1 (PBX homeobox interacting protein 1)
- PENK (proenkephalin)
- PINK1 (PTEN induced kinase 1)
- PRAF2 (PRA1 domain family member 2)
- PRR7 (proline rich 7, synaptic)
- PTPRG (protein tyrosine phosphatase receptor type G)
- SC5D (sterol-C5-desaturase)
- SCD (stearoyl-CoA desaturase)
- SERPINB3 (serpin family B member 3)
- SERPINB4 (serpin family B member 4)
- SPRR1A (small proline rich protein 1A)
- SPRR1B (small proline rich protein 1B)
- SQLE (squalene epoxidase)
- SQSTM1 (sequestosome 1)
- STXBP1 (syntaxin binding protein 1)
- SYT1 (synaptotagmin 1)
- TAC1 (tachykinin precursor 1)
- TM7SF2 (transmembrane 7 superfamily member 2)
- TPP1 (tripeptidyl peptidase 1)
- VAT1 (vesicle amine transport 1)
- WDTC1 (WD and tetratricopeptide repeats 1)
- WIPI1 (WD repeat domain, phosphoinositide interacting 1)

Down-regulated or lower (127):
- ADD3 (adducin 3)
- ADH1B (alcohol dehydrogenase 1B (class I), beta polypeptide)
- AKAP12 (A-kinase anchoring protein 12)
- ALDH1A1 (aldehyde dehydrogenase 1 family member A1)
- ANXA1 (annexin A1)
- APOBEC3B (apolipoprotein B mRNA editing enzyme catalytic subunit 3B)
- AQP3 (aquaporin 3 (Gill blood group))
- ARHGDIB (Rho GDP dissociation inhibitor beta)
- ARL4C (ARF like GTPase 4C)
- BIRC5 (baculoviral IAP repeat containing 5)
- CAST (calpastatin)
- CAVIN1 (caveolae associated protein 1)
- CCL2 (C-C motif chemokine ligand 2)
- CDC42 (cell division cycle 42)
- CDC45 (cell division cycle 45)
- CDK1 (cyclin dependent kinase 1)
- CLC (Charcot-Leyden crystal galectin)
- COL1A2 (collagen type I alpha 2 chain)
- COL3A1 (collagen type III alpha 1 chain)
- COL5A2 (collagen type V alpha 2 chain)
- CP (ceruloplasmin)
- CXCL14 (C-X-C motif chemokine ligand 14)
- CXCL8 (C-X-C motif chemokine ligand 8)
- DDB2 (damage specific DNA binding protein 2)
- DDX21 (DExD-box helicase 21)
- DEK (DEK proto-oncogene)
- DHFR (dihydrofolate reductase)
- DTL (denticleless E3 ubiquitin protein ligase adapter)
- EFEMP1 (EGF-like fibulin extracellular matrix protein 1)
- EFHD1 (EF-hand domain family member D1)
- EFS (embryonal Fyn-associated substrate)
- EHF (ETS homologous factor)
- EIF1AX (eukaryotic translation initiation factor 1A X-linked)
- EPCAM (epithelial cell adhesion molecule)
- ERLIN1 (ER lipid raft associated 1)
- ESRP1 (epithelial splicing regulatory protein 1)
- FABP1 (fatty acid binding protein 1)
- FANCI (FA complementation group I)
- FGFR3 (fibroblast growth factor receptor 3)
- FHL2 (four and a half LIM domains 2)
- FOLR1 (folate receptor alpha)
- GINS1 (GINS complex subunit 1)
- GINS2 (GINS complex subunit 2)
- GNG11 (G protein subunit gamma 11)
- GUSBP11 (GUSB pseudogene 11)
- HLA-DQA1 (major histocompatibility complex, class II, DQ alpha 1)
- HLA-DQB1 (major histocompatibility complex, class II, DQ beta 1)
- HNRNPD (heterogeneous nuclear ribonucleoprotein D)
- HOXB2 (homeobox B2)
- HOXB6 (homeobox B6)
- HOXB7 (homeobox B7)
- IGFBP5 (insulin like growth factor binding protein 5)
- IGFBP7 (insulin like growth factor binding protein 7)
- IGKV4-1 (immunoglobulin kappa variable 4-1)
- IGL (immunoglobulin lambda locus)
- IGLJ3 (immunoglobulin lambda joining 3)
- IGLL3P (immunoglobulin lambda like polypeptide 3, pseudogene)
- JADE2 (jade family PHD finger 2)
- JCHAIN (joining chain of multimeric IgA and IgM)
- KIF11 (kinesin family member 11)
- KIF18B (kinesin family member 18B)
- KRT18 (keratin 18)
- KRT19 (keratin 19)
- LOC100505650
- LPAR1 (lysophosphatidic acid receptor 1)
- LSM6 (LSM6 homolog, U6 small nuclear RNA and mRNA degradation associated)
- LUM (lumican)
- MARCKS (myristoylated alanine rich protein kinase C substrate)
- MCM2 (minichromosome maintenance complex component 2)
- MCM4 (minichromosome maintenance complex component 4)
- MICAL2 (microtubule associated monooxygenase, calponin and LIM domain containing 2)
- MPO (myeloperoxidase)
- MRPL19 (mitochondrial ribosomal protein L19)
- MSH2 (mutS homolog 2)
- MSLN (mesothelin)
- MT1M (metallothionein 1M)
- MUC16 (mucin 16, cell surface associated)
- MXRA5 (matrix remodeling associated 5)
- MYC (MYC proto-oncogene, bHLH transcription factor)
- NID1 (nidogen 1)
- NOLC1 (nucleolar and coiled-body phosphoprotein 1)
- NR2F1 (nuclear receptor subfamily 2 group F member 1)
- NVL (nuclear VCP like)
- PADI2 (peptidyl arginine deiminase 2)
- PCLAF (PCNA clamp associated factor)
- PCNA (proliferating cell nuclear antigen)
- PDGFRA (platelet derived growth factor receptor alpha)
- PDLIM1 (PDZ and LIM domain 1)
- PLAAT4 (phospholipase A and acyltransferase 4)
- PLAT (plasminogen activator, tissue type)
- POLE2 (DNA polymerase epsilon 2, accessory subunit)
- PYCR1 (pyrroline-5-carboxylate reductase 1)
- RAB25 (RAB25, member RAS oncogene family)
- RAD51AP1 (RAD51 associated protein 1)
- RAD54B (RAD54 homolog B)
- RCN1 (reticulocalbin 1)
- RFC2 (replication factor C subunit 2)
- RFC3 (replication factor C subunit 3)
- RFC4 (replication factor C subunit 4)
- RGS2 (regulator of G protein signaling 2)
- RNASE2 (ribonuclease A family member 2)
- RPIA (ribose 5-phosphate isomerase A)
- RRM2 (ribonucleotide reductase regulatory subunit M2)
- RRS1 (regulator of ribosome synthesis 1)
- SLBP (stem-loop histone mRNA binding protein)
- SLC5A6 (solute carrier family 5 member 6)
- SMAD1 (SMAD family member 1)
- SRGN (serglycin)
- SRSF7 (serine and arginine rich splicing factor 7)
- STEAP3 (STEAP3 metalloreductase)
- STS (steroid sulfatase)
- SUV39H1 (SUV39H1 histone lysine methyltransferase)
- TCEAL9 (transcription elongation factor A like 9)
- TF (transferrin)
- TFAP2A (transcription factor AP-2 alpha)
- TM4SF1 (transmembrane 4 L six family member 1)
- TOP2A (DNA topoisomerase II alpha)
- TPM1 (tropomyosin 1)
- TPX2 (TPX2 microtubule nucleation factor)
- TRIM14 (tripartite motif containing 14)
- UBE2E3 (ubiquitin conjugating enzyme E2 E3)
- USP1 (ubiquitin specific peptidase 1)
- VTCN1 (V-set domain containing T cell activation inhibitor 1)
- WT1 (WT1 transcription factor)
- XIST (X inactive specific transcript)
- ZFPM2 (zinc finger protein, FOG family member 2)
- ZWINT (ZW10 interacting kinetochore protein)

Gene list: LJP009 HCC515 24H-JWE-035-10
